CPC006 SW620 6H-BRD-K04853698-10.0
Homo sapiens, Enrichr library LINCS L1000 Chem Pert

Set type: genes differentially expressed after treatment with a drug or compound
Resource: https://clue.io/

Up-regulated or higher (161):
ASPN, MTMR7, ARID5B, CBFA2T2, HNRNPA3, GNG12, ODR4, ZNRF4, CPD, PDE4DIP, GLO1, CLCNKB, CDK10, NCR3, PRCP, RAD50, SYDE1, CACNA1I, MEIS3P1, TBC1D1, IL21R, MPZL1, LAP3, ECEL1, CHD8,
PPP2R5B, NALF1, PRKCI, CEP76, HAVCR1, TAF1A, ABCA5, ATP5F1D, ARID4B, SH3BP5, CCND2, RAD9A, KCNB1, ZNF839, CCHCR1, NCK1, NPTN, ZNF93, CYTH1, LOC100508797, TCF21, ZNF84, DDX28, TALDO1, FNBP1,
CAPG, HEMK1, OGFRL1, CORIN, FSD1, DLGAP4, ALOX5AP, MT1G, SFI1, FUBP3, ARPC2, ADAMTS7, ATG9A, CALU, TRIO, HOMER2, EDEM3, COMMD8, CCDC59, TP53BP1, DUSP3, HNF4G, PIGF, AASS, NPHP4,
KCNJ12, MAPKAPK2, PCNA, TCP10L3, DUS4L, PRDM1, IGF1R, ANK1, ATXN10, GUCA1A, ARSD, ZNF329, REEP5, UBOX5, ZNF148, CREB3L1, TGFBR2, DCLK1, UBE2C, NPM1, SFN, CCL25, SYK, ATP2B2, FOXC2,
BCL11A, CYLD, PLCE1, LDAH, MRPS16, RGS10, CYP4A11, TANC2, MLEC, NOX4, CXCR5, APBA1, KDM4A, NBR1, L1CAM, IFNA14, EDA, XPNPEP2, TCF12, ATF4, DTNA, PRC1, HINT1, IFT122, HDC,
PTPRJ, C11orf71, TICAM1, HEBP1, ABCA6, HLTF, DICER1, USP6NL, IL16, ZRSR2, SHTN1, KCNJ1, PRPF18, LHCGR, EI24, COPS7B, PPP2R5C, ACAA2, DCAF11, PAX4, KSR1, SLC30A3, FAM149B1, KCNMA1, MAP2K2,
AQP1, CACNA1B, HRH3, NOS2, DYNC1I1, BAP1, JPT2, FAIM, HTR5A, DDX31, GABPB1

Down-regulated or lower (124):
- UBE3B (ubiquitin protein ligase E3B)
- SKIC8 (SKI8 subunit of superkiller complex)
- ETFB (electron transfer flavoprotein subunit beta)
- CHKA (choline kinase alpha)
- FAM114A2 (family with sequence similarity 114 member A2)
- HDLBP (high density lipoprotein binding protein)
- F10 (coagulation factor X)
- MRGBP (MRG domain binding protein)
- PPP2R3C (protein phosphatase 2 regulatory subunit B''gamma)
- DKFZP547G183
- RETREG2 (reticulophagy regulator family member 2)
- SUGCT (succinyl-CoA:glutarate-CoA transferase)
- BRD4 (bromodomain containing 4)
- ADCY9 (adenylate cyclase 9)
- STXBP2 (syntaxin binding protein 2)
- H3C11 (H3 clustered histone 11)
- PXN (paxillin)
- CNOT6 (CCR4-NOT transcription complex subunit 6)
- ABCC6 (ATP binding cassette subfamily C member 6)
- ATXN7L1 (ataxin 7 like 1)
- CALM3 (calmodulin 3)
- FOS (Fos proto-oncogene, AP-1 transcription factor subunit)
- APOC4 (apolipoprotein C4)
- EFHD1 (EF-hand domain family member D1)
- ATP2A3 (ATPase sarcoplasmic/endoplasmic reticulum Ca2+ transporting 3)
- PPIG (peptidylprolyl isomerase G)
- GRN (granulin precursor)
- AMZ2 (archaelysin family metallopeptidase 2)
- TIMM17B (translocase of inner mitochondrial membrane 17B)
- H2BC12 (H2B clustered histone 12)
- DRD2 (dopamine receptor D2)
- ASH1L (ASH1 like histone lysine methyltransferase)
- CYB5R4 (cytochrome b5 reductase 4)
- DENR (density regulated re-initiation and release factor)
- ABHD5 (abhydrolase domain containing 5, lysophosphatidic acid acyltransferase)
- COBLL1 (cordon-bleu WH2 repeat protein like 1)
- ARHGAP15 (Rho GTPase activating protein 15)
- RAB21 (RAB21, member RAS oncogene family)
- ATRX (ATRX chromatin remodeler)
- GHITM (growth hormone inducible transmembrane protein)
- AMT (aminomethyltransferase)
- IFRD2 (interferon related developmental regulator 2)
- PECR (peroxisomal trans-2-enoyl-CoA reductase)
- HNRNPL (heterogeneous nuclear ribonucleoprotein L)
- CALR (calreticulin)
- DKC1 (dyskerin pseudouridine synthase 1)
- CALB2 (calbindin 2)
- TOPBP1 (DNA topoisomerase II binding protein 1)
- HSD17B12 (hydroxysteroid 17-beta dehydrogenase 12)
- CNTNAP1 (contactin associated protein 1)
- CRYBB1 (crystallin beta B1)
- AKR1C1 (aldo-keto reductase family 1 member C1)
- BDH1 (3-hydroxybutyrate dehydrogenase 1)
- EVA1B (eva-1 homolog B)
- HEPH (hephaestin)
- ERBB2 (erb-b2 receptor tyrosine kinase 2)
- CRB1 (crumbs cell polarity complex component 1)
- DUSP1 (dual specificity phosphatase 1)
- CYP1A2 (cytochrome P450 family 1 subfamily A member 2)
- CASP7 (caspase 7)
- BUB1 (BUB1 mitotic checkpoint serine/threonine kinase)
- PSME2 (proteasome activator subunit 2)
- DHRS12 (dehydrogenase/reductase 12)
- CFAP410 (cilia and flagella associated protein 410)
- GABBR1 (gamma-aminobutyric acid type B receptor subunit 1)
- DCK (deoxycytidine kinase)
- NCOA3 (nuclear receptor coactivator 3)
- IDH2 (isocitrate dehydrogenase (NADP(+)) 2)
- CPNE6 (copine 6)
- ADCK2 (aarF domain containing kinase 2)
- CDKL3 (cyclin dependent kinase like 3)
- BAD (BCL2 associated agonist of cell death)
- CACNB1 (calcium voltage-gated channel auxiliary subunit beta 1)
- IARS2 (isoleucyl-tRNA synthetase 2, mitochondrial)
- CIB2 (calcium and integrin binding family member 2)
- APOD (apolipoprotein D)
- ACTG1 (actin gamma 1)
- MAST2 (microtubule associated serine/threonine kinase 2)
- DNAJB1 (DnaJ heat shock protein family (Hsp40) member B1)
- CD53 (CD53 molecule)
- ASGR2 (asialoglycoprotein receptor 2)
- AOAH (acyloxyacyl hydrolase)
- ATP6V0A2 (ATPase H+ transporting V0 subunit a2)
- CHRNA6 (cholinergic receptor nicotinic alpha 6 subunit)
- CLTCL1 (clathrin heavy chain like 1)
- ADCY2 (adenylate cyclase 2)
- ASPH (aspartate beta-hydroxylase)
- GFPT1 (glutamine--fructose-6-phosphate transaminase 1)
- EGFL7 (EGF like domain multiple 7)
- ABCC8 (ATP binding cassette subfamily C member 8)
- CSF1 (colony stimulating factor 1)
- SEC63 (SEC63 protein translocation regulator)
- OXCT1 (3-oxoacid CoA-transferase 1)
- RAB5IF (RAB5 interacting factor)
- CALCRL (calcitonin receptor like receptor)
- CD55 (CD55 molecule (Cromer blood group))
- CHCHD7 (coiled-coil-helix-coiled-coil-helix domain containing 7)
- CHRNG (cholinergic receptor nicotinic gamma subunit)
- STX1A (syntaxin 1A)
- CEP135 (centrosomal protein 135)
- RAB27A (RAB27A, member RAS oncogene family)
- C6orf120 (chromosome 6 open reading frame 120)
- VIPAS39 (VPS33B interacting protein, apical-basolateral polarity regulator, spe-39 homolog)
- SPDEF (SAM pointed domain containing ETS transcription factor)
- ARID4A (AT-rich interaction domain 4A)
- BCAT1 (branched chain amino acid transaminase 1)
- GRB14 (growth factor receptor bound protein 14)
- FIS1 (fission, mitochondrial 1)
- CYB5B (cytochrome b5 type B)
- DLGAP1 (DLG associated protein 1)
- IGHM (immunoglobulin heavy constant mu)
- CRY2 (cryptochrome circadian regulator 2)
- CDHR1 (cadherin related family member 1)
- BEGAIN (brain enriched guanylate kinase associated)
- B4GALT7 (beta-1,4-galactosyltransferase 7)
- ELK1 (ETS transcription factor ELK1)
- AJAP1 (adherens junctions associated protein 1)
- BRCA2 (BRCA2 DNA repair associated)
- ADGRE5 (adhesion G protein-coupled receptor E5)
- SHB (SH2 domain containing adaptor protein B)
- CASP10 (caspase 10)
- SPX (spexin hormone)
- CRTC3 (CREB regulated transcription coactivator 3)
- SNCA (synuclein alpha)
